BRD-A69815203_-666_HT29_6.0_h_10.0_um
Homo sapiens, Harmonizome dataset LINCS L1000 CMAP Signatures of Differentially Expressed Genes for Small Molecules

Set type: small molecule perturbation
Association: gene-small molecule associations by differential expression of gene following small molecule perturbation
Measurement: gene expression by L1000 assay

Increased expression (49):
CCR2 GLRX BAG3 KDELR3 SCD MSMO1 SQLE SERP1 GARS1 MANF DDIT4 DOCK9 IGHM SEC24D H2BC8 HERPUD1 FADS1 CDK2AP2 WIPI1 HSPA5 TRAM1 FBN2 LDLR INSIG1 COBLL1
VCAN DNAJB9 SLC35B1 DDIT3 1060P11.3 TXNDC9 NSDHL CYP51A1 THBS2 LRRC59 HSP90B1 IL6ST HSPA13 UFM1 CREB3L2 RAD9A GFPT1 EDEM1 RNASE6 HMGCS1 SEL1L DUSP1 GORASP2 IGKV4-1

Decreased expression (8):
- GPM6B (glycoprotein M6B)
- LGALS3BP (galectin 3 binding protein)
- MATN2 (matrilin 2)
- MMP9 (matrix metallopeptidase 9)
- PCP4 (Purkinje cell protein 4)
- PLAC8 (placenta associated 8)
- SPRY2 (sprouty RTK signaling antagonist 2)
- WT1 (WT1 transcription factor)
